Set: MOCS1
Species: Homo sapiens
Database: Harmonizome dataset CM4AI KOLF21J CRISPRi Gene Perturbation Atlas
Description: molybdenum cofactor synthesis 1. Molybdenum cofactor biosynthesis is a conserved pathway leading to the biological activation of molybdenum. The protein encoded by this gene is involved in this pathway. This gene was originally thought to produce a bicistronic mRNA with the potential to produce two proteins (MOCS1A and MOCS1B) from adjacent open reading frames. However, only the first open reading frame (MOCS1A) has been found to encode a protein from the putative bicistronic mRNA, whereas additional splice variants, whose full-length natures have yet to be determined, are likely to produce a fusion between the two open reading frames. This gene is defective in patients with molybdenum cofactor deficiency, type A. A related pseudogene has been identified on chromosome 16. [provided by RefSeq, Jan 2010] (NCBI Entrez Gene Database, 4337)
Set type: gene perturbation
Association: gene-gene perturbation associations by differential expression of gene A following perturbation of gene B
Measurement: gene expression by RNA-seq

Increased expression (267):
BIN2, NR1I2, STYXL2, BCAS1, PIRT, TEX12, ADAM29, ZFP57, PPM1J, XK, BAHCC1, PSMA8, AGBL4, GPR83, FSHR, SRL, CAPS, GYS2, CCDC154, KLHDC1, F2, CCNA1, H4C12, CCDC170, CFI,
UCN, ADGRE3, P2RY6, GRXCR1, ZEB2, MAGEA3, MMS22L, CHRND, SLC26A4, PLEKHG7, SERPINA10, SERPINA12, SPINK6, CFHR3, USP26, AKR1C2, SSTR1, OSGIN1, DDN, TNFRSF4, PTGER1, DEFB124, HCST, C2orf80, ALX4,
MISP, LBX2, PRDM13, ABCA6, GUCY2F, HCRTR2, CCNB3, C8orf48, ASB10, CXorf65, ELSPBP1, CD300A, SULT1A4, PGAP3, CCDC85A, GIMAP4, CFAP54, LOC114841035, AOPEP, TNFRSF11B, ZNF728, ZAR1, RAG2, AVPR1A, PROP1,
AANAT, CXCL13, FIMP1, APOBEC3H, PLAAT2, FHIP1A, TEX53, CPNE8-AS1, NHERF4, LOC122526780, MDFIC2, H4C3, STPG3, UBE2L5, MAJIN, MEIOSIN, ERFE, TMEM40, ASB9, SCRT1, TMEM236, FAM178B, PRRG3, CLEC3A, VIT,
CCDC17, RHOXF2, GDA, PCDHA7, SLC35D3, HAPLN2, HNRNPA2B1, TSPAN1, OR52E4, OR51M1, SAMD9L, FAM228A, GDF7, SHC4, MTMR11, PLB1, SBSN, PIWIL1, OR5H2, EPHB3, DDX4, SLA2, CYP8B1, SHOX2, RAD21L1,
MOS, CEBPE, CLDN34, CDC20B, CST1, HP, NYX, CYBB, SP100, PRAM1, ECM1, AGR2, RUFY4, PRSS55, TAF6, HSPB2, MAGEB17, RAD51AP2, AKR7A3, HCRT, LMOD2, ISLR, CER1, GOLGA8J, ZCCHC12,
PLA1A, CHIT1, MOB1B, FCRLB, EMP1, CCDC27, CLEC4C, SYNE3, SLC38A8, UBXN10, LCN9, KLF1, TBC1D10C, TDRD10, NIPAL4, CPA2, SIGLEC15, SLC7A4, IL17D, A1CF, SLX1A, C10orf105, ANXA1, CYP4B1, MMP10,
ICAM5, TCN1, HSFX2, PITX2, CLNK, OR4M2, SMPD1, PASD1, DYDC1, GALNT5, GPR78, WNT4, COTL1, APOA1, EMCN, AMER3, LAMB4, ZPBP, CITED1, PIK3R6, TRPM1, TESK2, DNAJC5, PXN, ZFP41,
ATRN, YTHDC2, NCAN, C10orf95, KLK14, EDARADD, ATP1A4, RBM24, ANKRD61, IRAK1BP1, PAK3, DRAM2, TPMT, DTD1, RAD50, DPY19L3, PRELP, CFAP276, KLHL29, BTN1A1, PARL, IFT70B, GIT2, SPATA7, NXT2,
POLR2A, PRKCH, EPM2A, BTD, PHF21B, UTP25, B9D1, KCNMA1, E2F4, VAPA, UBASH3B, TCF12, B4GAT1-DT, SRPK2, ZFTA, SAMD12, UBOX5, RESF1, ECH1, MYPOP, YJEFN3, ADAMTS17, NDOR1, OPHN1, INTS6L,
MTMR4, SLC16A1, MASP1, IFT25, EXOC6B, MAP3K1, NUP54, SLC16A10, B3GALT6, MOSPD2, MSH3, RHOB, CDC37L1, KCNC1, CALCOCO2, RMI2, MINDY3

Decreased expression (136):
- USP35 (ubiquitin specific peptidase 35)
- ZMAT1 (zinc finger matrin-type 1)
- ZSCAN1 (zinc finger and SCAN domain containing 1)
- MOCS1 (molybdenum cofactor synthesis 1)
- PAQR7 (progestin and adipoQ receptor family member 7)
- NAF1 (nuclear assembly factor 1 ribonucleoprotein)
- JAKMIP1 (janus kinase and microtubule interacting protein 1)
- ZNF684 (zinc finger protein 684)
- AKT1 (AKT serine/threonine kinase 1)
- CAV2 (caveolin 2)
- SYTL1 (synaptotagmin like 1)
- SH3RF2 (SH3 domain containing ring finger 2)
- ARHGEF6 (Rac/Cdc42 guanine nucleotide exchange factor 6)
- WDR24 (WD repeat domain 24)
- SEMA7A (semaphorin 7A (JohnMiltonHagen blood group))
- ABCC1 (ATP binding cassette subfamily C member 1 (ABCC1 blood group))
- FLNC (filamin C)
- ZNF296 (zinc finger protein 296)
- HPD (4-hydroxyphenylpyruvate dioxygenase)
- NPHS1 (NPHS1 adhesion molecule, nephrin)
- TRIM58 (tripartite motif containing 58)
- REXO1 (RNA exonuclease 1 homolog)
- CALY (calcyon neuron specific vesicular protein)
- KDM2A (lysine demethylase 2A)
- CHCHD3 (coiled-coil-helix-coiled-coil-helix domain containing 3)
- DYNLL1 (dynein light chain LC8-type 1)
- CD200R1 (CD200 receptor 1)
- BCL2L11 (BCL2 like 11)
- CLCN2 (chloride voltage-gated channel 2)
- SMC1B (structural maintenance of chromosomes 1B)
- SCP2 (sterol carrier protein 2)
- SH2D5 (SH2 domain containing 5)
- SPAG6 (sperm associated antigen 6)
- TSGA10IP (testis specific 10 interacting protein)
- ACADM (acyl-CoA dehydrogenase medium chain)
- VPREB3 (V-set pre-B cell surrogate light chain 3)
- PCDHGB5 (protocadherin gamma subfamily B, 5)
- ADIRF (adipogenesis regulatory factor)
- SCRG1 (stimulator of chondrogenesis 1)
- NT5E (5'-nucleotidase ecto)
- RAI2 (retinoic acid induced 2)
- SLC46A2 (solute carrier family 46 member 2)
- C1QTNF1 (C1q and TNF related 1)
- SERPINE1 (serpin family E member 1)
- MAP3K4-AS1 (MAP3K4 antisense RNA 1)
- BBS12 (Bardet-Biedl syndrome 12)
- MICALL2 (MICAL like 2)
- CRYAB (crystallin alpha B)
- PROB1 (proline rich basic protein 1)
- DEPDC7 (DEP domain containing 7)
- SLC9C2 (solute carrier family 9 member C2 (putative))
- C1orf146 (chromosome 1 open reading frame 146)
- CD70 (CD70 molecule)
- NKD2 (NKD inhibitor of Wnt signaling pathway 2)
- SCARF1 (scavenger receptor class F member 1)
- BEAN1 (brain expressed associated with NEDD4 1)
- INCA1 (inhibitor of CDK, cyclin A1 interacting protein 1)
- IFIH1 (interferon induced with helicase C domain 1)
- FCN3 (ficolin 3)
- RTL5 (retrotransposon Gag like 5)
- FOXN4 (forkhead box N4)
- NTF4 (neurotrophin 4)
- TEDC1 (tubulin epsilon and delta complex 1)
- PLAC8 (placenta associated 8)
- P2RX7 (purinergic receptor P2X 7)
- SLCO1C1 (solute carrier organic anion transporter family member 1C1)
- PREX2 (phosphatidylinositol-3,4,5-trisphosphate dependent Rac exchange factor 2)
- BHMT (betaine--homocysteine S-methyltransferase)
- SPATA32 (spermatogenesis associated 32)
- SLC28A1 (solute carrier family 28 member 1)
- MYRFL (myelin regulatory factor like)
- ENG (endoglin)
- FAM107B (family with sequence similarity 107 member B)
- WDR7 (WD repeat domain 7)
- KHDC1 (KH domain containing 1)
- AACS (acetoacetyl-CoA synthetase)
- TM9SF1 (transmembrane 9 superfamily member 1)
- KHNYN (KH and NYN domain containing)
- ATP2C1 (ATPase secretory pathway Ca2+ transporting 1)
- SNAI1 (snail family transcriptional repressor 1)
- CRK (CRK proto-oncogene, adaptor protein)
- EXOC8 (exocyst complex component 8)
- RHBG (Rh family B glycoprotein)
- ANO1 (anoctamin 1)
- VKORC1 (vitamin K epoxide reductase complex subunit 1)
- KLHL25 (kelch like family member 25)
- ARHGAP35 (Rho GTPase activating protein 35)
- BSPRY (B-box and SPRY domain containing)
- PTK2B (protein tyrosine kinase 2 beta)
- UGP2 (UDP-glucose pyrophosphorylase 2)
- GRIN2A (glutamate ionotropic receptor NMDA type subunit 2A)
- ARMCX2 (armadillo repeat containing X-linked 2)
- RUNX1T1 (RUNX1 partner transcriptional co-repressor 1)
- SIPA1L3 (signal induced proliferation associated 1 like 3)
- SLC12A8 (solute carrier family 12 member 8)
- C5orf47 (chromosome 5 open reading frame 47)
- STC1 (stanniocalcin 1)
- KDM6B (lysine demethylase 6B)
- COL12A1 (collagen type XII alpha 1 chain)
- BATF3 (basic leucine zipper ATF-like transcription factor 3)
- EARS2 (glutamyl-tRNA synthetase 2, mitochondrial)
- ST7L (suppression of tumorigenicity 7 like)
- SYCP1 (synaptonemal complex protein 1)
- BMP8A (bone morphogenetic protein 8a)
- PRRG2 (proline rich and Gla domain 2)
- PDCD5 (programmed cell death 5)
- ACYP1 (acylphosphatase 1)
- KLF10 (KLF transcription factor 10)
- NELFB (negative elongation factor complex member B)
- LHFPL2 (LHFPL tetraspan subfamily member 2)
- TMEM129 (transmembrane protein 129, E3 ubiquitin ligase)
- ZNF530 (zinc finger protein 530)
- S100A4 (S100 calcium binding protein A4)
- ZNF713 (zinc finger protein 713)
- PSME3IP1 (proteasome activator subunit 3 interacting protein 1)
- VASN (vasorin)
- ATP5MC1 (ATP synthase membrane subunit c locus 1)
- SLF1 (SMC5/6 complex localization factor 1)
- ZC3H11A (zinc finger CCCH-type containing 11A)
- NCKAP1 (NCK associated protein 1)
- MAP10 (microtubule associated protein 10)
- GPRIN1 (G protein regulated inducer of neurite outgrowth 1)
- RASGEF1A (RasGEF domain family member 1A)
- SHOC1 (shortage in chiasmata 1)
- HEATR3 (HEAT repeat containing 3)
- LIN28A (lin-28 RNA binding posttranscriptional regulator A)
- NDUFA11 (NADH:ubiquinone oxidoreductase subunit A11)
- PDCD4 (programmed cell death 4)
- TRIM4 (tripartite motif containing 4)
- AKAP9 (A-kinase anchoring protein 9)
- MAP3K7 (mitogen-activated protein kinase kinase kinase 7)
- ZNF92 (zinc finger protein 92)
- MYO1F (myosin IF)
- TAF13 (TATA-box binding protein associated factor 13)
- ZNF10 (zinc finger protein 10)
- CHPF (chondroitin polymerizing factor)
